Organism: Homo sapiens
Source: Enrichr library Sciplex Drug Perturbation Signatures 2025
Set type: genes differentially expressed after treatment with a drug or compound
Resource: https://jaspar.elixir.no/

Up-regulated or higher (499):
ABCC4, ABCC5, ABHD2, ABHD5, ABL1, ABL2, ABO, ACBD6, ADAM10, AFG1L, AGAP1, AGAP3, AGPAT3, AGPS, AHCTF1, ALG5, AMMECR1, ANAPC1, ANK1, ANK3, ANKRD17, ANKRD27, ANP32B, ANTXR2, ANXA4,
AP1S2, AP3B1, AP3M1, APOE, ARHGAP42, ARIH1, ARL6IP5, ASAP1, ASH1L, ASXL1, ATG7, ATOSA, ATP5F1A, ATXN7L1, AVL9, BABAM2, BCKDHB, BDP1, BICRAL, BLVRB, BMP2K, BPTF, BRAF, BSG, CAB39,
CALN1, CAPZA2, CBFA2T2, CCDC6, CCDC91, CD164, CD58, CDC14A, CDC42, CDK5RAP2, CDK6, CENPE, CENPF, CERT1, CFDP1, CFH, CHD6, CHD9, CHPT1, CIZ1, CLINT1, CLYBL, CMC1, CMC2, COG7,
COL25A1, COMMD1, COP1, COPS4, CORO1C, CPED1, CPPED1, CR1L, CRPPA, CRTC3, CTSD, CTTN, CUX1, DARS1, DCAKD, DDX6, DENND4A, DENND5A, DGCR8, DHTKD1, DLC1, DLG5, DMTN, DMXL1, DNASE1,
DNM2, DNPEP, DPM1, E2F3, EEF1B2, EEF2K, EGFL7, EIF2AK1, EIF4E, EIF5B, ELAVL1, ELOVL6, EMC8, EPB41, EPHB4, EPS15, ERBIN, ERMAP, EXOC1, EXOC4, FAF1, FAF2, FAM120B, FAM135A, FAM13B,
FAM20B, FAM222B, FAM53C, FANCA, FBXO9, FGD6, FGF13, FHIT, FNBP1, FOXK1, FOXO3, FRMD3, FYN, GAB3, GABRG3, GCN1, GDA, GDNF, GFOD2, GMCL1, GNAQ, GNB1, GOLGA4, GOLM2, GOLPH3L,
GPATCH8, GPR137, GRB2, GRIK1, GRIN2D, GSE1, GTF2IRD1, HAGH, HBA2, HBG1, HBG2, HDAC10, HDAC8, HEATR5B, HELZ, HERC1, HERC4, HIVEP1, HLCS, HMMR, HNRNPR, HYOU1, IGF2BP1, IMMP1L, IMPA1,
INTS6L, INVS, IQGAP2, ITCH, ITFG1, ITGB5, JMJD1C, KANSL2, KANSL3, KAT2B, KATNBL1, KDM2A, KDM4B, KDM6A, KDM7A, KIAA1328, KIAA1958, KIF5B, KLHL18, KPNA6, LARP1, LASP1, LDB2, LIN54, LMAN1,
LONP2, LPIN2, LRP6, LRRC7, LSM2, LTAP1, LTBP1, LUC7L3, LYN, LYPLA1, MACROD1, MAEA, MAP2K1, MAP2K5, MAP3K5, MARCHF6, MARCHF8, MBD5, MBNL1, MBTD1, MED13L, MEF2C, MEIOB, MEIS2, METTL2B,
MFSD11, MFSD2B, MITF, MKLN1, MMAB, MPHOSPH10, MPHOSPH9, MRPS25, MTDH, MTG2, MTHFR, MTMR14, MUSK, MYADM, MYCBP2, MYL4, MYO16, MYO1D, MYO3B, NAALADL2, NANS, NARS2, NBAS, NCAPG2, NCOA6,
NDUFA8, NDUFS1, NEMF, NFATC3, NIBAN1, NIPBL, NLRP1, NOL10, NOSTRIN, NPC1, NRDE2, NSMAF, NSMCE2, NT5C2, NT5C3A, NT5DC3, NUP153, NUP214, NUP42, NUP54, NUP62, OAT, OGA, OPA3, OTUD5,
OXNAD1, P2RX1, P4HA1, PAFAH1B1, PAN3, PARD3, PARD3B, PARP4, PCCA, PCMT1, PDE3B, PDE4A, PDLIM5, PEAK1, PFDN1, PHKB, PI4KA, PIBF1, PICALM, PIK3CB, PKIB, PKN2, PLCL1, PLEKHA5, PMEPA1,
POLE, POLH, POLR3A, PPARGC1B, PPM1B, PPM1H, PPP1R12B, PPP2CB, PPP2R2A, PPP2R5C, PPP4R3B, PPP6R3, PRELID2, PRKCA, PRKN, PRKRIP1, PRPF8, PRRC2B, PSMA1, PSTPIP2, PTH2R, R3HDM2, RAB40C, RAB7A, RAP1GDS1,
RBL1, RERE, REST, RFWD3, RFX7, RHAG, RHCE, RHD, RHOQ, RICTOR, RIOK3, RNF111, RNF138, RNF157, RNF215, RNF216, RNF24, RORA, RPL14, RPL31, RPLP0, RPLP1, RPRD1A, RPS12, RPS6KC1,
RPS8, RPTOR, RREB1, RSBN1, RSRC1, RTN3, RUFY2, RUNX1, SACK1D, SACM1L, SCAF4, SCFD1, SENP5, SETD2, SETD5, SF3B1, SFMBT2, SFXN1, SGMS1, SH2B3, SLC13A3, SLC25A17, SLC25A21, SLC25A37, SLC3A2,
SLC6A8, SLC8B1, SLCO2B1, SLMAP, SMC6, SMG7, SNAP29, SND1, SNX8, SOCS4, SOX5, SOX6, SPATS2L, SPOPL, SPTB, SPTBN1, SRPK2, SRSF4, SSBP2, SSH2, ST3GAL2, ST3GAL3, ST8SIA6, STAU1, STAU2,
STK17B, STK24, STX7, STXBP5, SUGP1, SYNCRIP, SYNJ1, TANGO2, TANGO6, TAOK3, TARS1, TASOR2, TBC1D5, TBCA, TBK1, TBL1X, TBXAS1, TCAIM, TCF12, TCF7L2, TCP11L1, TFDP2, TFPI, TFR2, TFRC,
TIAL1, TIMM50, TM9SF3, TMEM131L, TMEM135, TMEM192, TMEM245, TMEM267, TMEM59, TMOD1, TNFAIP8, TNKS, TOMM70, TOP2A, TPM3, TPR, TRAPPC9, TRIM33, TRIM66, TRIT1, TRPS1, TSC22D4, TSEN2, TTC28, TUSC3,
TYW1B, UAP1, UBAP1, UBAP2, UBB, UBE2D2, UBE2E1, UBE2L3, UBE3C, UBR1, UBR3, UHMK1, UPF3A, UQCRH, USP15, USP34, USP45, USP49, USP9X, VAV1, VPS13B, VPS13D, VPS52, VWDE, WASF2,
WDR44, WNK1, WRN, WSB1, XPO4, XPO7, XRN1, YBX1, ZBTB35, ZCCHC14, ZCCHC7, ZDHHC14, ZFPM2, ZKSCAN1, ZMYM4, ZMYND8, ZNF148, ZNF207, ZNF282, ZNF451, ZNF587, ZNF609, ZNF714, ZZEF1

Down-regulated or lower (500):
PTPN2, GOLGA8B, ALDH1A2, NPEPPS, RBM19, EDARADD, MAP4K4, PHC2, ECPAS, KIF13A, HSPA5, SCAF11, TLN1, CDC42BPB, DIP2A, BMPR2, RIPK1, GOLGB1, NUCKS1, CCT6A, DOCK11, TUG1, PSMB2, SREK1, SOS1,
NAP1L1, ATP5F1B, RO60, DAND5, UVRAG, XRCC4, LDLR, SLC6A6, GTF2I, AOPEP, CCNI, RBPJ, CPEB4, PRNP, PAFAH1B2, CCT4, KRIT1, CTSC, STRN3, STK40, SOS2, METTL16, ACIN1, CAPZB, OLA1,
ST6GAL1, STRN, COX4I1, CEP85L, CSDE1, DLGAP3, MGME1, TOX4, OSBPL9, SUCO, HSPD1, JAK1, KNTC1, THOC2, RNF168, IARS1, MTF2, ILF3, ATRX, SFSWAP, RPL18, FOXK2, APRT, CFLAR, GSPT1,
GLMN, SASH1, SHLD2, NOP58, LYRM4, CDH12, TBC1D4, AP3D1, PPM1G, EHBP1, RFX2, TXNRD1, KPNB1, NOL4L, RPS18, NGLY1, USP33, HSP90B1, HEATR1, PRKAR2A, ADD3, ELOVL5, FBXL13, SEPTIN9, NDE1,
TPT1, ACTR2, DNAJC5, QKI, RPS6KA3, GNPDA1, ERCC8, BSDC1, ACACA, HIBADH, NCOA3, RPL6, SH3GL3, AAK1, UBE3D, MKNK2, BCAS3, POLA1, TTC17, KCTD11, AK1, NQO2, SLC25A43, GATAD2B, EXOC2,
NUP107, ADAM17, MYO9A, COMT, RAD54L2, SLC2A3, PSEN1, NUCB2, SLC25A25, DYM, ZCCHC10, EIF2S2, RPL7L1, HOMER1, XRCC5, TMBIM6, SEMA4B, NMU, CSNK2A2, DHCR7, RPLP2, UBTF, CAPN2, SRSF10, FAM178B,
RAB11FIP1, DNAJC10, ZNF785, SLC5A3, TTF2, AFG2A, SLTM, NFYC, P4HB, MED13, BCAP31, MAP4, CTNNA1, RASSF3, CCSER2, PACSIN2, LAMP2, SLC7A5, CTBP2, ATP2A2, SLC1A5, TIMP1, ACTN4, GEN1, NUP160,
AGO2, ZBTB11, VRK1, RTN4, SLF2, CYP20A1, CHD7, KIAA0319L, MAML2, TUT4, MACF1, EIF4G2, AP2B1, CARD11, FDPS, PDXDC1, MAN1A1, PTPN7, PTPN1, OGDH, PLIN3, TEAD1, MCM4, LDHA, SNRNP40,
LRRFIP2, AIG1, CMTR1, PDCD11, GLS2, MAPK1IP1L, TTLL10, SYTL2, SF3A3, HOMER2, UBE2O, ZFAND3, AFF4, FLNA, WDR76, PDSS2, GLYR1, LRIF1, FBXW7, URB1, TRIM24, CALU, STAT5A, CLTC, ADAMTS14,
RAD51B, SMARCE1, TUFM, SPRED2, ZNF83, MED15, ITPRIP, ANKRD28, ARHGAP18, TUBD1, SCN9A, NCAPD2, KIF2A, GAB2, CD46, TAPBP, EIF2AK3, DLG1, DHX15, SLK, SPC25, TMEM120B, ATF5, DYNC1H1, TTL,
KDM3B, KDELR1, KHDRBS1, MGAT5, CSE1L, SYPL1, RNF217, ANKRD11, SMCHD1, UBE2G2, TJP2, ADSS2, EXOC5, BRIP1, RNF130, PRKDC, SSB, SEC24D, CBFB, PTGES2, ITGA5, TUBA1C, SMYD3, DFFA, CRKL,
USP25, USP6NL, NDC1, NRDC, PQBP1, CNKSR3, PBRM1, RNF149, OS9, MFGE8, ASPH, EIF5AL1, R3HDM1, SCARB1, SERPINA2, KPNA4, ZNF175, CFAP161, PPME1, CCNY, NUFIP2, SINHCAF, SKA2, BCL2L1, NUMB,
SFXN5, TGFB1, PAICS, HS3ST3A1, SDF2L1, UBE3A, SEC13, CLIP2, PTPN12, ENOX2, CRK, SSR1, DNAJC1, SLC38A6, GPBP1L1, YWHAB, ILRUN, DDX56, TNRC6B, FCGR2A, TANK, SMARCA4, LIN28B, RAB11FIP3, GLO1,
FCHO1, TMPO, SMARCC1, CA8, SLC29A2, KCNQ5, SQSTM1, PHGDH, EIF4G1, KLHDC10, DGCR2, TAB2, KDM5B, MKI67, HSPA8, RAB27A, IGF2R, VIM, RPL30, HSPB1, NPRL3, HDAC4, B4GALT5, EP400, CALR,
XPC, CDKAL1, UBA6, GATAD2A, WWOX, IGF2BP2, SLC19A1, GART, RSRP1, SCAI, GAPDH, UBXN7, RPL37A, PRKCB, GGNBP2, AGO3, CAPN7, ACSL4, FER, BCOR, CCDC93, SAMSN1, RPS6KA5, MRPL13, CDC42SE2,
PRAME, INSIG1, IVNS1ABP, TTC27, SMC1A, PIP4K2A, CD2AP, IQGAP1, LIMS1, PPARD, CUL3, CCT3, PAXIP1, TBL1XR1, ZBTB20, CHD4, EML4, ZNF106, MMS22L, BMPR1A, RNF213, GFPT1, MTIF2, MARCHF3, ATP1A4,
KRT18, WAC, SLC20A1, EGLN3, UBA2, STON2, WDR27, SEL1L3, HIC2, MYB, DNAAF5, SIN3A, KRT8, NR2F2, SACK1A, RNF115, MIA3, ELOF1, ODF2, EFTUD2, GNAI3, RPS20, HSP90AA1, IMMP2L, SLC35D4,
LRPPRC, SRGAP2, BST2, XPO5, BRI3BP, ATP11A, RBM39, ZNF143, MYO18B, SLC39A6, LOC112694756, ZRANB3, INCENP, PROC, HMGCR, JPT1, SRBD1, EPRS1, PJA2, ESYT2, ZCCHC8, DNAJC7, TMEM131, GON4L, SLC12A2,
WARS1, EIF1, ZEB2, TNIK, CBL, CREBBP, HAT1, GOLPH3, EP300, GCLM, YARS1, OSBPL3, TMEM181, SERBP1, CASP8AP2, EIF3I, ENO1, PTPRA, GABRE, ASCC1, RBM15, COA1, TRPC4AP, GRAMD4, SAMD4A,
PKM, SYNJ2, SON, EXOC6, UBE2K, TSC22D2, SKAP2, NAE1, RTF1, RRBP1, PTPRB, TRIM11, SELENOI, RPS2, CEP85, RACK1, MORC3, ATAD5, PPP6R2, DNAJC11, ORC4, YWHAE, FNDC3B, CSPP1, CTNNB1

Gene list: K562 TOZASERTIB 100NM 24H
